Set: RP11-54A9.1-ASO_G0257219_AD_10-DEGs
Species: Homo sapiens
Database: Enrichr library FANTOM6 lncRNA KD DEGs
Set type: genes differentially expressed after knockdown, knockout, mutation or overexpression of the named gene
Resource: https://fantom.gsc.riken.jp/6/

Down-regulated or lower (6):
- INSIG1 (insulin induced gene 1)
- LNCOG (lncRNA osteogenesis associated)
- PIGK (phosphatidylinositol glycan anchor biosynthesis class K)
- USP28 (ubiquitin specific peptidase 28)
- LTA4H (leukotriene A4 hydrolase)
- CLU (clusterin)
